BRD-K37687095_AZD-8330_MDAMB231_24_h_0.37_um
Homo sapiens, Harmonizome dataset LINCS L1000 CMAP Signatures of Differentially Expressed Genes for Small Molecules

Set type: small molecule perturbation
Association: gene-small molecule associations by differential expression of gene following small molecule perturbation
Measurement: gene expression by L1000 assay

Increased expression (46):
GPC1, CAPN1, TGFBR3, TCF4, FYN, MAF, RGCC, C3, DUSP1, HMGCS1, ACTA2, OSR2, RASGRP1, F13A1, MAGEA3, THBS2, ICAM1, TPD52L1, HSPB8, KRT19, IL1R1, AMOTL2, SERPINE1, CLU, CD24,
OXTR, OPN3, OLR1, PNRC1, EPAS1, FILIP1L, COLEC12, AQP1, FOSL2, LOC100505650, RHOB, 1060P11.3, BEX4, MAGEA6, CGA, ABCG1, CDKN1C, DAB2, SQLE, MUC1, PALLD

Decreased expression (33):
ATAD2 AURKB CA2 CDC6 CEACAM1 DLGAP5 DTL DUSP6 ETV1 ETV5 FEN1 FOSL1 GALNT3 H4C3 HBEGF ITGA6 MCM3 MMP1 PCNA PHLDA1 PLAUR POLE2 PRSS3 RFC2 RFC3
RRM2 SOX9 SPRY2 SPRY4 TMPO TOP2A TSPAN8 UBE2S
